Organism: Homo sapiens
Source: Enrichr library LINCS L1000 Chem Pert
Set type: genes differentially expressed after treatment with a drug or compound
Resource: https://clue.io/

Up-regulated or higher (82):
- INPP1 (inositol polyphosphate-1-phosphatase)
- RCAN1 (regulator of calcineurin 1)
- TSC22D3 (TSC22 domain family member 3)
- DUSP1 (dual specificity phosphatase 1)
- PDGFC (platelet derived growth factor C)
- OPTN (optineurin)
- PSAT1 (phosphoserine aminotransferase 1)
- CCNB1IP1 (cyclin B1 interacting protein 1)
- GFPT1 (glutamine--fructose-6-phosphate transaminase 1)
- ST18 (ST18 C2H2C-type zinc finger transcription factor)
- FST (follistatin)
- PYCR1 (pyrroline-5-carboxylate reductase 1)
- MICAL2 (microtubule associated monooxygenase, calponin and LIM domain containing 2)
- NAV2 (neuron navigator 2)
- YARS1 (tyrosyl-tRNA synthetase 1)
- AMIGO2 (adhesion molecule with Ig like domain 2)
- RIOK3 (RIO kinase 3)
- ARHGEF2 (Rho/Rac guanine nucleotide exchange factor 2)
- CDKN1A (cyclin dependent kinase inhibitor 1A)
- CARS1 (cysteinyl-tRNA synthetase 1)
- TRIM8 (tripartite motif containing 8)
- CEBPG (CCAAT enhancer binding protein gamma)
- CCPG1 (cell cycle progression 1)
- MOCOS (molybdenum cofactor sulfurase)
- DDIT4 (DNA damage inducible transcript 4)
- H1-0 (H1.0 linker histone)
- GARS1 (glycyl-tRNA synthetase 1)
- HERPUD1 (homocysteine inducible ER protein with ubiquitin like domain 1)
- TFPI2 (tissue factor pathway inhibitor 2)
- GPX1 (glutathione peroxidase 1)
- CBS (cystathionine beta-synthase)
- PHGDH (phosphoglycerate dehydrogenase)
- MME (membrane metalloendopeptidase)
- MAP1B (microtubule associated protein 1B)
- CTH (cystathionine gamma-lyase)
- NFIL3 (nuclear factor, interleukin 3 regulated)
- EPAS1 (endothelial PAS domain protein 1)
- SYNJ2 (synaptojanin 2)
- WARS1 (tryptophanyl-tRNA synthetase 1)
- SERPINE1 (serpin family E member 1)
- ATF4 (activating transcription factor 4)
- UPP1 (uridine phosphorylase 1)
- VEGFA (vascular endothelial growth factor A)
- SNHG32 (small nucleolar RNA host gene 32)
- JUN (Jun proto-oncogene, AP-1 transcription factor subunit)
- S100A12 (S100 calcium binding protein A12)
- CTNNAL1 (catenin alpha like 1)
- PLPP3 (phospholipid phosphatase 3)
- TRIB3 (tribbles pseudokinase 3)
- PDGFA (platelet derived growth factor subunit A)
- TNFRSF10B (TNF receptor superfamily member 10b)
- PTX3 (pentraxin 3)
- ATF3 (activating transcription factor 3)
- RPS6KA2 (ribosomal protein S6 kinase A2)
- RBKS (ribokinase)
- XBP1 (X-box binding protein 1)
- LARP6 (La ribonucleoprotein 6, translational regulator)
- HBEGF (heparin binding EGF like growth factor)
- KLF4 (KLF transcription factor 4)
- SYNGR3 (synaptogyrin 3)
- GADD45A (growth arrest and DNA damage inducible alpha)
- SLC38A1 (solute carrier family 38 member 1)
- SHMT2 (serine hydroxymethyltransferase 2)
- EPS8 (EGFR pathway substrate 8, signaling adaptor)
- NUPR1 (nuclear protein 1, transcriptional regulator)
- CXCL2 (C-X-C motif chemokine ligand 2)
- GRB10 (growth factor receptor bound protein 10)
- NT5E (5'-nucleotidase ecto)
- FOSL1 (FOS like 1, AP-1 transcription factor subunit)
- ASNS (asparagine synthetase (glutamine-hydrolyzing))
- SLC7A11 (solute carrier family 7 member 11)
- STC2 (stanniocalcin 2)
- PMAIP1 (phorbol-12-myristate-13-acetate-induced protein 1)
- PCK2 (phosphoenolpyruvate carboxykinase 2, mitochondrial)
- GSDME (gasdermin E)
- PYGB (glycogen phosphorylase B)
- DDIT3 (DNA damage inducible transcript 3)
- SORBS2 (sorbin and SH3 domain containing 2)
- SARS1 (seryl-tRNA synthetase 1)
- IARS1 (isoleucyl-tRNA synthetase 1)
- IFRD1 (interferon related developmental regulator 1)
- MAFF (MAF bZIP transcription factor F)

Down-regulated or lower (64):
- ALDH3B2 (aldehyde dehydrogenase 3 family member B2)
- RRM2 (ribonucleotide reductase regulatory subunit M2)
- TMEM14A (transmembrane protein 14A)
- KIF20A (kinesin family member 20A)
- PBK (PDZ binding kinase)
- AEBP1 (AE binding protein 1)
- MCAM (melanoma cell adhesion molecule)
- TNFSF10 (TNF superfamily member 10)
- MYBL2 (MYB proto-oncogene like 2)
- RFC5 (replication factor C subunit 5)
- EMP2 (epithelial membrane protein 2)
- AURKA (aurora kinase A)
- CCND3 (cyclin D3)
- HMGCS1 (3-hydroxy-3-methylglutaryl-CoA synthase 1)
- HMMR (hyaluronan mediated motility receptor)
- CDK1 (cyclin dependent kinase 1)
- CASP7 (caspase 7)
- LIG1 (DNA ligase 1)
- TMEM97 (transmembrane protein 97)
- AURKB (aurora kinase B)
- CYP1B1 (cytochrome P450 family 1 subfamily B member 1)
- CKS2 (CDC28 protein kinase regulatory subunit 2)
- BAMBI (BMP and activin membrane bound inhibitor)
- BUB1 (BUB1 mitotic checkpoint serine/threonine kinase)
- TDG (thymine DNA glycosylase)
- LYPD1 (LY6/PLAUR domain containing 1)
- NRIP1 (nuclear receptor interacting protein 1)
- CDC25A (cell division cycle 25A)
- KIF11 (kinesin family member 11)
- CCNA2 (cyclin A2)
- RUNX3 (RUNX family transcription factor 3)
- DLGAP5 (DLG associated protein 5)
- GTSE1 (G2 and S-phase expressed 1)
- SKP2 (S-phase kinase associated protein 2)
- ATAD2 (ATPase family AAA domain containing 2)
- BIRC5 (baculoviral IAP repeat containing 5)
- LUM (lumican)
- CCNF (cyclin F)
- GINS2 (GINS complex subunit 2)
- DHCR24 (24-dehydrocholesterol reductase)
- DTL (denticleless E3 ubiquitin protein ligase adapter)
- KIF18B (kinesin family member 18B)
- PLK1 (polo like kinase 1)
- POLE2 (DNA polymerase epsilon 2, accessory subunit)
- ASPM (assembly factor for spindle microtubules)
- NUSAP1 (nucleolar and spindle associated protein 1)
- FEN1 (flap structure-specific endonuclease 1)
- CLEC2B (C-type lectin domain family 2 member B)
- KIF14 (kinesin family member 14)
- VRK1 (VRK serine/threonine kinase 1)
- TSPAN13 (tetraspanin 13)
- NCAPG (non-SMC condensin I complex subunit G)
- TACC3 (transforming acidic coiled-coil containing protein 3)
- LMNB1 (lamin B1)
- CENPF (centromere protein F)
- QPRT (quinolinate phosphoribosyltransferase)
- FGFR3 (fibroblast growth factor receptor 3)
- TTK (TTK protein kinase)
- MCM10 (minichromosome maintenance 10 replication initiation factor)
- MAD2L1 (mitotic arrest deficient 2 like 1)
- MGP (matrix Gla protein)
- H2AX (H2A.X variant histone)
- RPA3 (replication protein A3)
- STMN1 (stathmin 1)

Gene set: LJP008 A549 24H-CGK-733-10
